Gene list: CPC006 VCAP 24H-thioridazine hydrochloride-10.0
Species: Homo sapiens
Database: Enrichr library LINCS L1000 Chem Pert
Set type: genes differentially expressed after treatment with a drug or compound
Resource: https://clue.io/

Up-regulated or higher (27):
- TDRD3 (tudor domain containing 3)
- ECPAS (Ecm29 proteasome adaptor and scaffold)
- NOTCH1 (notch receptor 1)
- CRTC3 (CREB regulated transcription coactivator 3)
- SPPL2B (signal peptide peptidase like 2B)
- EP400 (E1A binding protein p400)
- PLXNA1 (plexin A1)
- DENR (density regulated re-initiation and release factor)
- SLC29A1 (solute carrier family 29 member 1 (Augustine blood group))
- SSTR3 (somatostatin receptor 3)
- PRKCI (protein kinase C iota)
- GGA2 (golgi associated, gamma adaptin ear containing, ARF binding protein 2)
- PWP1 (PWP1 homolog, endonuclein)
- CFAP68 (cilia and flagella associated protein 68)
- CBFA2T2 (CBFA2/RUNX1 partner transcriptional co-repressor 2)
- NAXD (NAD(P)HX dehydratase)
- CUL4B (cullin 4B)
- DSG2 (desmoglein 2)
- RPL18 (ribosomal protein L18)
- BATF (basic leucine zipper ATF-like transcription factor)
- NQO2 (N-ribosyldihydronicotinamide:quinone dehydrogenase 2)
- GCLC (glutamate-cysteine ligase catalytic subunit)
- PLSCR2 (phospholipid scramblase 2)
- CRY2 (cryptochrome circadian regulator 2)
- ERC2 (ELKS/RAB6-interacting/CAST family member 2)
- SLC22A1 (solute carrier family 22 member 1)
- PLXDC1 (plexin domain containing 1)

Down-regulated or lower (8):
- IGFBP1 (insulin like growth factor binding protein 1)
- DPM2 (dolichyl-phosphate mannosyltransferase subunit 2, regulatory)
- CCL18 (C-C motif chemokine ligand 18)
- ATP2A3 (ATPase sarcoplasmic/endoplasmic reticulum Ca2+ transporting 3)
- TOR1A (torsin family 1 member A)
- CAPRIN2 (caprin family member 2)
- GH1 (growth hormone 1)
- ZNF862 (zinc finger protein 862)
